Organism: Homo sapiens
Source: Harmonizome dataset Tahoe Therapeutics Tahoe 100M Perturbation Atlas
Set type: drug perturbation
Association: gene-drug perturbation associations by differential expression of gene following drug perturbation
Measurement: gene expression by RNA-seq

Increased expression (100):
- PABPC1 (poly(A) binding protein cytoplasmic 1)
- LMO7 (LIM domain 7)
- DSPP (dentin sialophosphoprotein)
- ITGA6 (integrin subunit alpha 6)
- EZR (ezrin)
- FAT1 (FAT atypical cadherin 1)
- SLC12A2 (solute carrier family 12 member 2)
- SPTBN1 (spectrin beta, non-erythrocytic 1)
- HSP90AB1 (heat shock protein 90 alpha family class B member 1)
- KRT8 (keratin 8)
- P4HA1 (prolyl 4-hydroxylase subunit alpha 1)
- TXNIP (thioredoxin interacting protein)
- HSP90B1 (heat shock protein 90 beta family member 1)
- EEF2 (eukaryotic translation elongation factor 2)
- LDHA (lactate dehydrogenase A)
- ANXA1 (annexin A1)
- KRT18 (keratin 18)
- MUC6 (mucin 6, oligomeric mucus/gel-forming (gene/pseudogene))
- FAM13A (family with sequence similarity 13 member A)
- FOS (Fos proto-oncogene, AP-1 transcription factor subunit)
- VEGFA (vascular endothelial growth factor A)
- EMP1 (epithelial membrane protein 1)
- TNFRSF21 (TNF receptor superfamily member 21)
- AFF1 (ALF transcription elongation factor 1)
- ZNF292 (zinc finger protein 292)
- EPS8 (EGFR pathway substrate 8, signaling adaptor)
- ERRFI1 (ERBB receptor feedback inhibitor 1)
- ENO1 (enolase 1)
- TTC3 (tetratricopeptide repeat domain 3)
- CEMIP (cell migration inducing hyaluronidase 1)
- MBNL2 (muscleblind like splicing regulator 2)
- ASPH (aspartate beta-hydroxylase)
- MBNL1 (muscleblind like splicing regulator 1)
- ARHGAP12 (Rho GTPase activating protein 12)
- CLCN3 (Cl-/H+ antiporter 3)
- NFAT5 (nuclear factor of activated T cells 5)
- PPP2R2A (protein phosphatase 2 regulatory subunit Balpha)
- GAREM1 (GRB2 associated regulator of MAPK1 subtype 1)
- MED13 (mediator complex subunit 13)
- NCOR1 (nuclear receptor corepressor 1)
- ITPRID2 (ITPR interacting domain containing 2)
- EREG (epiregulin)
- MXI1 (MAX interactor 1, dimerization protein)
- TPM3 (tropomyosin 3)
- ARIH1 (ariadne RBR E3 ubiquitin protein ligase 1)
- PIGR (polymeric immunoglobulin receptor)
- CCNY (cyclin Y)
- MLEC (malectin)
- LGR4 (leucine rich repeat containing G protein-coupled receptor 4)
- AKAP13 (A-kinase anchoring protein 13)
- GFPT1 (glutamine--fructose-6-phosphate transaminase 1)
- LOC102724023 (glutamine amidotransferase class 1 domain containing 3B)
- PCBP2 (poly(rC) binding protein 2)
- FHIP1A (FHF complex subunit HOOK interacting protein 1A)
- SHROOM3 (shroom family member 3)
- PDIA3 (protein disulfide isomerase family A member 3)
- UBA6 (ubiquitin like modifier activating enzyme 6)
- KMT2E (lysine methyltransferase 2E (inactive))
- BIRC6 (baculoviral IAP repeat containing 6)
- TPD52 (tumor protein D52)
- NEDD9 (neural precursor cell expressed, developmentally down-regulated 9)
- DDIT4 (DNA damage inducible transcript 4)
- MED13L (mediator complex subunit 13L)
- CALR (calreticulin)
- NDRG1 (N-myc downstream regulated 1)
- SRRM1 (serine and arginine repetitive matrix 1)
- PGK1 (phosphoglycerate kinase 1)
- HSPD1 (heat shock protein family D (Hsp60) member 1)
- FNDC3B (fibronectin type III domain containing 3B)
- RBPJ (recombination signal binding protein for immunoglobulin kappa J region)
- SPAG9 (sperm associated antigen 9)
- EHF (ETS homologous factor)
- COPA (coat protein complex I subunit alpha)
- CNOT1 (CCR4-NOT transcription complex subunit 1)
- SBF2 (SET binding factor 2)
- PCM1 (pericentriolar material 1)
- PPARG (peroxisome proliferator activated receptor gamma)
- SERINC5 (serine incorporator 5)
- GREB1L (GREB1 like retinoic acid receptor coactivator)
- ARHGAP5 (Rho GTPase activating protein 5)
- ERBIN (erbb2 interacting protein)
- ESYT2 (extended synaptotagmin 2)
- RHPN2 (rhophilin Rho GTPase binding protein 2)
- SCARB2 (scavenger receptor class B member 2)
- EIF3A (eukaryotic translation initiation factor 3 subunit A)
- FLNB (filamin B)
- BNIP3L (BCL2 interacting protein 3 like)
- NPM1 (nucleophosmin 1)
- ANKRD17 (ankyrin repeat domain 17)
- KIF5B (kinesin family member 5B)
- SEC31A (SEC31 homolog A, COPII component)
- DSCAM (DS cell adhesion molecule)
- DSG2 (desmoglein 2)
- ANXA2 (annexin A2)
- PELI1 (pellino E3 ubiquitin protein ligase 1)
- GLS2 (glutaminase 2)
- USP6NL (USP6 N-terminal like)
- PTPRR (protein tyrosine phosphatase receptor type R)
- PATJ (PATJ crumbs cell polarity complex component)
- AFDN (afadin, adherens junction formation factor)

Decreased expression (100):
- TMSB10 (thymosin beta 10)
- TPT1 (tumor protein, translationally-controlled 1)
- PTMA (prothymosin alpha)
- RPS6 (ribosomal protein S6)
- RPL35A (ribosomal protein L35a)
- RPLP1 (ribosomal protein lateral stalk subunit P1)
- RPL34 (ribosomal protein L34)
- RPLP2 (ribosomal protein lateral stalk subunit P2)
- RPL9 (ribosomal protein L9)
- RPS8 (ribosomal protein S8)
- RPL23 (ribosomal protein L23)
- RPS19 (ribosomal protein S19)
- RPS24 (ribosomal protein S24)
- ONECUT3 (one cut homeobox 3)
- RPL36 (ribosomal protein L36)
- RPL31 (ribosomal protein L31)
- RPS29 (ribosomal protein S29)
- RPL37A (ribosomal protein L37a)
- RPS27A (ribosomal protein S27a)
- RPL26 (ribosomal protein L26)
- RPS21 (ribosomal protein S21)
- IER3 (immediate early response 3)
- RPS23 (ribosomal protein S23)
- RPL12 (ribosomal protein L12)
- ACTG1 (actin gamma 1)
- RPS13 (ribosomal protein S13)
- GAPDH (glyceraldehyde-3-phosphate dehydrogenase)
- UQCRB (ubiquinol-cytochrome c reductase binding protein)
- HSP90AA1 (heat shock protein 90 alpha family class A member 1)
- MT2A (metallothionein 2A)
- FTL (ferritin light chain)
- RPL37 (ribosomal protein L37)
- RPS25 (ribosomal protein S25)
- RPL19 (ribosomal protein L19)
- RPL38 (ribosomal protein L38)
- RPS14 (ribosomal protein S14)
- RPL11 (ribosomal protein L11)
- RPS27 (ribosomal protein S27)
- RPL17-C18orf32 (RPL17-C18orf32 readthrough)
- RPS12 (ribosomal protein S12)
- S100P (S100 calcium binding protein P)
- RPL27 (ribosomal protein L27)
- RPL36A (ribosomal protein L36a)
- CD55 (CD55 molecule (Cromer blood group))
- RPL27A (ribosomal protein L27a)
- S100A6 (S100 calcium binding protein A6)
- RPL30 (ribosomal protein L30)
- RPL28 (ribosomal protein L28)
- RPL7A (ribosomal protein L7a)
- TNS4 (tensin 4)
- RPS11 (ribosomal protein S11)
- VCL (vinculin)
- RPS20 (ribosomal protein S20)
- RPS17 (ribosomal protein S17)
- RPL36AL (ribosomal protein L36a like)
- RPS16 (ribosomal protein S16)
- RPL13A (ribosomal protein L13a)
- HNRNPH1 (heterogeneous nuclear ribonucleoprotein H1)
- RPL5 (ribosomal protein L5)
- VDR (vitamin D receptor)
- TUBB4B (tubulin beta 4B class IVb)
- RPS10 (ribosomal protein S10)
- RPL35 (ribosomal protein L35)
- HMGB1 (high mobility group box 1)
- UQCRQ (ubiquinol-cytochrome c reductase complex III subunit VII)
- RPL32 (ribosomal protein L32)
- YWHAB (tyrosine 3-monooxygenase/tryptophan 5-monooxygenase activation protein beta)
- RPS15 (ribosomal protein S15)
- COX5A (cytochrome c oxidase subunit 5A)
- ATP5F1B (ATP synthase F1 subunit beta)
- CALM1 (calmodulin 1)
- PRSS3 (serine protease 3)
- RPL8 (ribosomal protein L8)
- COX4I1 (cytochrome c oxidase subunit 4I1)
- COXFA4 (cytochrome c oxidase associated subunit FA4)
- IMMP2L (inner mitochondrial membrane peptidase subunit 2)
- EIF5B (eukaryotic translation initiation factor 5B)
- NT5C2 (5'-nucleotidase, cytosolic II)
- RRBP1 (ribosome binding protein 1)
- COX6C (cytochrome c oxidase subunit 6C)
- PNISR (PNN interacting serine and arginine rich protein)
- TFF1 (trefoil factor 1)
- IRF2BP2 (interferon regulatory factor 2 binding protein 2)
- EEF1D (eukaryotic translation elongation factor 1 delta)
- EEF1B2 (eukaryotic translation elongation factor 1 beta 2)
- HNRNPK (heterogeneous nuclear ribonucleoprotein K)
- FDPS (farnesyl diphosphate synthase)
- S100A9 (S100 calcium binding protein A9)
- SELENOK (selenoprotein K)
- RPLP0 (ribosomal protein lateral stalk subunit P0)
- RPS5 (ribosomal protein S5)
- SLC25A3 (solute carrier family 25 member 3)
- PSMA7 (proteasome 20S subunit alpha 7)
- UBA52 (ubiquitin A-52 residue ribosomal protein fusion product 1)
- RNF43 (ring finger protein 43)
- RPL15 (ribosomal protein L15)
- ISG15 (ISG15 ubiquitin like modifier)
- RPS4X (ribosomal protein S4 X-linked)
- MYL12B (myosin light chain 12B)
- ANKRD10 (ankyrin repeat domain 10)

Set: γ-Oryzanol_LS 180
γ-Oryzanol perturbation in LS 180 cell line (Tahoe Therapeutics)
